Organism: Homo sapiens
Source: Enrichr library LINCS L1000 Chem Pert
Set type: genes differentially expressed after treatment with a drug or compound
Resource: https://clue.io/

Up-regulated or higher (16):
- ANKRA2 (ankyrin repeat family A member 2)
- ASMT (acetylserotonin O-methyltransferase)
- ATP6V1D (ATPase H+ transporting V1 subunit D)
- B3GALT2 (beta-1,3-galactosyltransferase 2)
- BTBD7 (BTB domain containing 7)
- CCKBR (cholecystokinin B receptor)
- FBXO38 (F-box protein 38)
- GATA3 (GATA binding protein 3)
- GFPT2 (glutamine--fructose-6-phosphate transaminase 2)
- KBTBD11 (kelch repeat and BTB domain containing 11)
- PAGR1 (PAXIP1 associated glutamate rich protein 1)
- STUM (stum, mechanosensory transduction mediator homolog)
- TLR4 (toll like receptor 4)
- UBE3B (ubiquitin protein ligase E3B)
- ZSCAN12 (zinc finger and SCAN domain containing 12)
- ZYX (zyxin)

Down-regulated or lower (37):
- ADSS2 (adenylosuccinate synthase 2)
- AGXT (alanine--glyoxylate aminotransferase)
- ARHGAP25 (Rho GTPase activating protein 25)
- ARHGEF18 (Rho/Rac guanine nucleotide exchange factor 18)
- BICD2 (BICD cargo adaptor 2)
- CCHCR1 (coiled-coil alpha-helical rod protein 1)
- CD7 (CD7 molecule)
- CLCNKB (chloride voltage-gated channel Kb)
- COPS7B (COP9 signalosome subunit 7B)
- COPS8 (COP9 signalosome subunit 8)
- COPZ1 (coat protein complex I subunit zeta 1)
- CXCR3 (C-X-C motif chemokine receptor 3)
- DGCR6L (DiGeorge syndrome critical region gene 6 like)
- DUSP3 (dual specificity phosphatase 3)
- ERO1A (endoplasmic reticulum oxidoreductase 1 alpha)
- ETF1 (eukaryotic translation termination factor 1)
- FRMPD1 (FERM and PDZ domain containing 1)
- GRM2 (glutamate metabotropic receptor 2)
- HTR5A (5-hydroxytryptamine receptor 5A)
- IPO9 (importin 9)
- JPT2 (Jupiter microtubule associated homolog 2)
- KCND2 (potassium voltage-gated channel subfamily D member 2)
- KHDC4 (KH domain containing 4, pre-mRNA splicing factor)
- LSR (lipolysis stimulated lipoprotein receptor)
- MAMLD1 (mastermind like domain containing 1)
- PATZ1 (POZ/BTB and AT hook containing zinc finger 1)
- PDE4DIP (phosphodiesterase 4D interacting protein)
- PIP4K2A (phosphatidylinositol-5-phosphate 4-kinase type 2 alpha)
- PYGL (glycogen phosphorylase L)
- RAI14 (retinoic acid induced 14)
- SERPINE1 (serpin family E member 1)
- SMYD3 (SET and MYND domain containing 3)
- SPDL1 (spindle apparatus coiled-coil protein 1)
- TEX264 (testis expressed 264, ER-phagy receptor)
- TICAM1 (TIR domain containing adaptor molecule 1)
- WASHC3 (WASH complex subunit 3)
- XK (X-linked Kx blood group antigen, Kell and VPS13A binding protein)

Set: CPD001 MCF7 6H-clofazimine-10.0
